# CPC019 MCF7 24H-BRD-K20000640-10.0

Organism: Homo sapiens
Source: Enrichr library LINCS L1000 Chem Pert
Set type: genes differentially expressed after treatment with a drug or compound
Resource: https://clue.io/

Up-regulated or higher (106):
- CPNE6 (copine 6)
- HAVCR1 (hepatitis A virus cellular receptor 1)
- ABI2 (abl interactor 2)
- SRCAP (Snf2 related CREBBP activator protein)
- CCNA2 (cyclin A2)
- EAF2 (ELL associated factor 2)
- DPM2 (dolichyl-phosphate mannosyltransferase subunit 2, regulatory)
- IL17RB (interleukin 17 receptor B)
- KBTBD11 (kelch repeat and BTB domain containing 11)
- ULK2 (unc-51 like autophagy activating kinase 2)
- CCDC144A (coiled-coil domain containing 144A)
- FBXO24 (F-box protein 24)
- IGF1R (insulin like growth factor 1 receptor)
- CCKAR (cholecystokinin A receptor)
- CRYGB (crystallin gamma B)
- PLS1 (plastin 1)
- APLNR (apelin receptor)
- NBR1 (NBR1 autophagy cargo receptor)
- PPP6R1 (protein phosphatase 6 regulatory subunit 1)
- TAPBPL (TAP binding protein like)
- NEU2 (neuraminidase 2)
- IFT81 (intraflagellar transport 81)
- ADA (adenosine deaminase)
- IMPG1 (interphotoreceptor matrix proteoglycan 1)
- SIGLEC8 (sialic acid binding Ig like lectin 8)
- TDRD3 (tudor domain containing 3)
- FERMT2 (FERM domain containing kindlin 2)
- NOP14-AS1 (NOP14 antisense RNA 1)
- IDUA (alpha-L-iduronidase)
- AGRN (agrin)
- PRY (PTPN13 like Y-linked)
- COMT (catechol-O-methyltransferase)
- CEP85 (centrosomal protein 85)
- FAM50A (family with sequence similarity 50 member A)
- DCK (deoxycytidine kinase)
- GTPBP8 (GTP binding protein 8)
- DTNA (dystrobrevin alpha)
- CYP1A2 (cytochrome P450 family 1 subfamily A member 2)
- PKP3 (plakophilin 3)
- GHR (growth hormone receptor)
- APBA1 (amyloid beta precursor protein binding family A member 1)
- PRPF18 (pre-mRNA processing factor 18)
- ADAR (adenosine deaminase RNA specific)
- ACTL7A (actin like 7A)
- COL10A1 (collagen type X alpha 1 chain)
- ADH5 (alcohol dehydrogenase 5 (class III), chi polypeptide)
- SPICE1 (spindle and centriole associated protein 1)
- OSBPL7 (oxysterol binding protein like 7)
- ERLIN1 (ER lipid raft associated 1)
- ATXN2L (ataxin 2 like)
- ABCA5 (ATP binding cassette subfamily A member 5)
- PECR (peroxisomal trans-2-enoyl-CoA reductase)
- PTMA (prothymosin alpha)
- DPYSL4 (dihydropyrimidinase like 4)
- CFH (complement factor H)
- CAPRIN1 (cell cycle associated protein 1)
- ERG28 (ergosterol biosynthesis 28 homolog)
- ASCC3 (activating signal cointegrator 1 complex subunit 3)
- HSP90B1 (heat shock protein 90 beta family member 1)
- KCTD14 (potassium channel tetramerization domain containing 14)
- AKT3 (AKT serine/threonine kinase 3)
- CRIPT (CXXC repeat containing interactor of PDZ3 domain)
- ADAMTS8 (ADAM metallopeptidase with thrombospondin type 1 motif 8)
- TATDN2 (TatD DNase domain containing 2)
- ADRA1A (adrenoceptor alpha 1A)
- ESR1 (estrogen receptor 1)
- KDM4C (lysine demethylase 4C)
- DBP (D-box binding PAR bZIP transcription factor)
- PIN1P1 (peptidylprolyl cis/trans isomerase, NIMA-interacting 1 pseudogene 1)
- CCL17 (C-C motif chemokine ligand 17)
- MAP2K2 (mitogen-activated protein kinase kinase 2)
- ALG12 (ALG12 alpha-1,6-mannosyltransferase)
- EPB41L1 (erythrocyte membrane protein band 4.1 like 1)
- HIC2 (HIC ZBTB transcriptional repressor 2)
- NR3C1 (nuclear receptor subfamily 3 group C member 1)
- ETF1 (eukaryotic translation termination factor 1)
- ABCA6 (ATP binding cassette subfamily A member 6)
- SNX6 (sorting nexin 6)
- DIO3 (iodothyronine deiodinase 3)
- INO80B (INO80 complex subunit B)
- L1CAM (L1 cell adhesion molecule)
- ICAM3 (intercellular adhesion molecule 3)
- PSORS1C2 (psoriasis susceptibility 1 candidate 2)
- ATP6V0E1 (ATPase H+ transporting V0 subunit e1)
- ATP6V0A1 (ATPase H+ transporting V0 subunit a1)
- INVS (inversin)
- KAT8 (lysine acetyltransferase 8)
- MT1G (metallothionein 1G)
- FGFR4 (fibroblast growth factor receptor 4)
- UGT8 (UDP glycosyltransferase 8)
- DENR (density regulated re-initiation and release factor)
- ADGRE5 (adhesion G protein-coupled receptor E5)
- ARHGAP19 (Rho GTPase activating protein 19)
- PRKG1 (protein kinase cGMP-dependent 1)
- GALR2 (galanin receptor 2)
- CNOT6 (CCR4-NOT transcription complex subunit 6)
- AKIRIN2-AS1
- ARHGAP22 (Rho GTPase activating protein 22)
- CDC20 (cell division cycle 20)
- IL16 (interleukin 16)
- GFAP (glial fibrillary acidic protein)
- CLN8 (CLN8 transmembrane ER and ERGIC protein)
- CDH17 (cadherin 17)
- ADCYAP1 (adenylate cyclase activating polypeptide 1)
- CNPPD1 (cyclin Pas1/PHO80 domain containing 1)
- DICER1 (dicer 1, ribonuclease III)

Down-regulated or lower (53):
STX4, LINC01558, LSR, CNTLN, NUDT21, GABRQ, TFDP1, HGFAC, DDX19A, UBE2L6, MNAT1, CNOT4, COL6A1, DYNLL1, FBRS, GAPDH, AASDHPPT, ATF6, STAT5B, ATP2B2, ARHGEF40, CHI3L1, TPD52L2, FGFR2, GGNBP2,
ACRV1, CROCC, HMGCR, RALA, IGFBP3, COASY, RXYLT1, ALAD, RPS6, TGFBR2, BMP2K, COBLL1, GFI1B, EED, HEATR1, BRD4, ELK4, CASP3, GFER, F2R, GPRC5B, ADCY2, RBM15B, ANXA3, INPP1,
ADAM3A, PSME2, ADAM5
